Gene set: CrX Retina Knockout GSE61389
Species: Mus musculus
Database: Enrichr library RNA-Seq Disease Gene and Drug Signatures from GEO
Study: GSE61389
Set type: genes differentially expressed between conditions of a GEO RNA-seq study
Resource: http://www.ncbi.nlm.nih.gov/geo/

Up-regulated or higher (499):
Cplx2 Cpsf6 Slk Ptp4a3 Smg1 Eif4a1 Basp1 Ttc14 Ttc3 Zfp704 Ptms Zeb2 Rd3l Maf Bcat1 Pex5l Dgkd Zbtb20 Psap Prdx2 Stt3b Ddb1 Hr Ppp3ca Gria2
Rb1cc1 Cacna2d4 Gm42927 Arhgap35 Nr3c1 Atp6v1a Gngt2 Enpp5 Tafa3 Caprin1 Prkar1a Gm42669 Atp6v1b2 Hp1bp3 Morf4l2 Ap2b1 Picalm Robo2 U2surp Gucy1a1 Cbx5 Cep170 Psip1 Phip Gpr37
Tspyl4 Ldb1 Pnisr Pak3 Rnf187 Mycbp2 Fam168a Lrrn3 Nrxn3 Ddx3x Pkm Tcaf1 Slc1a3 Abca1 Kat6a Chd9 Prox1 Ckb Krt73 Mat2a Hspa8 Arhgap31 Cadm1 Wdr6 Slc6a1
Lrrc4 Tmem72 Smim14 Erbin Noct Neurod4 Klc1 Huwe1 Dpysl2 Gapdh Plch1 Taok1 Eno1 Rplp0 Rab3gap1 Nrep Gpm6a Csnk2a1 Chd4 Cds2 Mtrnr2l7 Ppia Pds5a Chn1 Lrba
Bmpr2 Rpl7 Epb41 Nono Plk5 Msi1 Ptprs Dlg2 Otx2 Gm17132 Ccdc136 App Pter Cdc42 Thra Cltb Zfr Rgs9 Ppp2r5c Cadm2 Zyg11b Eif2s3x Ptbp2 Klhl9 Eef2
Lman1 Akap11 Pafah1b1 Ube3a Aff4 Snap25 H3f3b Trpm1 Fasn Rpl4 Gm28438 Ctnnb1 Zfp593os Atp1a3 Gnb3 Cp Ppp2r1a Asic4 Hsp90ab1 Map6 Xpr1 Trim9 H3f3a Limch1 Ap2a2
Tmsb10 Tpd52 Pja2 Mprip mt-Nd1 Zfp292 Zc3h7b Itga4 Ddx5 Chd3 Zfp638 Tsc22d1 Nktr Gm28437 Unc80 Gnao1 Scarb2 Cplx3 Abi2 Calm2 Map7 Ptpn4 Canx Cdhr1 Ncor1
Sf3b2 Clock Actb Brd2 Maged1 Zfp91 2510009E07Rik Vsx2 Nbr1 Snrnp70 Eif5 Usp47 Cox8a Gdi2 Dmxl1 Mff Klhl24 Nefl Btg2 Mdh1 Tulp4 Slc38a6 6430548M08Rik Cadm3 Ranbp2
Fat3 Ppp2ca Copa Ftl1 Scrn1 Zwint Arhgap5 Macf1 Gm17131 Trio Gpr162 Serbp1 Six6 H1f4 Skil mt-Co3 Abca8a Zfp644 Ddi2 Lrrc49 Hmgn2 Tspan9 Gramd1b Shisa2 Nbea
Calb2 Srsf6 Iqsec3 Ywhaz Tpr Dnmt3a Ndnf Fem1b Clasp2 mt-Nd5 Slc25a4 Rps3a1 Dcaf7 Col9a1 Aco2 Nrcam Calu Fabp7 Nr2e3 Calm3 Agap1 Rack1 Tnpo1 Vdac1 Pgm2l1
Zfp608 Cd81 Atp1a1 Fubp1 Zfp207 Plec Dhx32 Mrfap1 Syt11 Clstn1 Gnas Ppp1cc Mga Rbm5 Pax6 Rnf145 Eprs1 Atp5f1b Ccni Lpgat1 Pgk1 Ddx17 Rab6a Samd7 mt-Atp6
Csde1 Hspa5 Dennd5a Ank3 Dnajc5 Cltc Srsf1 Sphkap Mkln1 Srsf2 Cfl1 Reln Slc38a1 Plekha1 Setd2 Mapk8ip1 Tcf25 Tia1 Ece1 Dkk3 Lifr Far1 Matr3 H2ac25 Tcf20
Serinc1 Rps4x Ndrg1 Mecp2 Bsg Glul Elovl4 Gm45038 Camsap2 Map4 Ap2m1 Podxl2 Lin7a Prrc2c Myo9a Ebpl Gdi1 Eif4a2 Atp5f1a Arl5b Tle1 Bclaf1 Neurod1 Prnp Apoe
Tmod2 Purb Strbp Tcf4 Camk2b Pea15a Ubb Eif4g2 Nr1d2 Scd2 mt-Nd2 Csnk1a1 Clk1 Bzw1 Olfm1 Pik3r3 Pcm1 Pja1 Bltp1 Spag9 Syt1 Aak1 Gnb2 Ttyh2 Prpf8
Ca2 Syt4 Ube2d3 Hdgfl3 Ash1l Rbm39 Cntn1 mt-Cytb Hsp90b1 Srsf5 Srrm2 Smarcc2 Marcks Gm42785 Zranb1 Usp9x Mapk6 Sf3b1 mt-Nd4 Gpm6b Rtn4 Eif4g1 Rbp3 Nlk Hcn1
Pclo Luc7l3 Ncam1 Dync1h1 Dst Mpdz Adam22 Sptan1 Rev3l Neo1 Jmjd1c Usp34 Atp2a2 Plekhb2 Clcn3 Eml5 Jam3 Wnk1 Utp14b Zfp488 Lrrc8b Atxn7l3b Map3k1 Usp22 Nopchap1
Kif5b Phf3 Gnl3l Ywhaq Ogt Herc1 Tuba1a Eef1a1 Pcdh15 Nisch Chgb Son Brwd1 Hnrnpk mt-Co1 Gm45062 Cadps Gm28661 Ccdc88a Gm15459 Dmd Mtus2 Negr1 Trak2 Dusp26
Gm13456 Cacna1h Ubc Sfpq Rnf14 Tpi1 Nedd4 Bbs7 Skp1 Ptprd Prkca Eif4b Fam168b Birc6 Ahi1 Sv2b Oga Sv2a Atrx Sqstm1 Kidins220 Kmt2c Syp Tet2 Tubb2a
Herc2 Hectd1 Rlbp1 Itm2b Ubr5 Gas6 Sptbn1 Mapt Hnrnpa2b1 Calm1 Hipk3 Ywhab Vcp Atp1b2 Pum2 Snap91 Fgd4 Rab2a Rorb Ppp1r9b Eif4h Ralgapa1 Rmnd5a Acsl3 Hnrnph1
Ptma Fam171b Pik3r1 Calr Kat2b Kdr Top2b Rpl3 Atp2b1 Nsd1 Aplp2 Gprasp1 Mcc Apbb1 Chd6 Bltp3b Cdc42bpa Cerk Kif5c Prkacb Slc1a2 Apc Nin Galnt13

Down-regulated or lower (495):
1700028K03Rik, 1810009A15Rik, 6430571L13Rik, Creb5, A930033H14Rik, Abca4, Abcg4, Abhd14a, Acadvl, Adcy1, Adcy6, Adipor1, Agpat3, Agpat5, Agtrap, Ahcyl1, Ahr, Aipl1, Akap1, Alkbh5, Alpl, Als2, Ankrd12, Ankrd33, Ankrd33b,
Ano2, Anp32e, Aqp1, Arg2, Arhgap10, Arhgef2, Arhgef26, Arid3b, Arl13b, Arl4d, Arl6, Arr3, Asl, Asrgl1, Atp7b, Atp8a2, AW549877, B4galt1, Bbs12, Bbs5, Bbs9, BC022687, Bcar3, Bicdl1, C2cd2l,
Cabp4, Calb1, Calcoco1, Camsap1, Camta2, Cc2d2a, Ccdc107, Ccdc126, Ccdc187, Ccdc24, Ccn4, Ccndbp1, Cdk19, Cdk2ap2, Cdr2, Cds1, Cep164, Cep250, Cfap206, Cfap251, Cfap263, Ckmt1, Cln3, Cnga1, Cngb1,
Cnot6, Col4a3, Col5a3, Col8a1, Coxfa4, Cplx4, Cpm, Cpt1a, Crb1, Crocc, Crx, Crxos, Csgalnact2, Cul3, Cul5, Macir, Katnip, Daglb, Dct, Ddhd1, Dhdh, Dhrs3, Diaph3, Dixdc1, Dlg4,
Dnah9, Dnai4, Dnai2, Dpf3, Iqcg, Drd4, Dscaml1, Dusp14, Duxbl1, Dync2i1, Egflam, Ehd4, Elfn1, Epb41l2, Epb41l5, Eps8l1, Esrrb, Exoc3l, Faah, Fabp12, Fam107b, Fam149a, Fam161a,
Fam169a, Fam177a, Fam3c, Fance, Fhip1a, Flcn, Frmd4b, Frmpd1, Fryl, Fsbp, Fscn2, Fsd1l, Fth1, Fzd10, Gadd45a, Gas7, Gckr, Get4, Gldc, Glmn, Glp2r, Glt28d2, Gm10182, Kpna2rt, Gm10259,
Prcd, Uba52rt, Styx-ps, Gm15387, GM15662, Gm19125, Gm29216, GM29236, Capza1-ps1, Gm37240, Gm5537, Frmpd2, Smim40-ps, Gm7546, Gm7862, Gm8355, Gm8494, Gnat1, Gnat2, Gnaz, Gnb1, Gnb5, Gngt1, Gpr152, Gpsm1,
Gpsm2, Gpsm3, Gpx4, Gramd2a, Grk1, Grtp1, Guca1a, Guca1b, Gucd1, Gucy2e, Gucy2f, Guk1, H1f2, H4c1, H4c3, Hcls1, Heatr5a, Heg1, Herc3, Hif1a, Hk1, Hk2, Hmgn1, Hook1, Hook3,
Hspa1a, Hspa1b, Hspb6, Htra1, Hypk, Icmt, Ier3, Igsf9, Impdh1, Impg1, Impg2, Ipmk, Jag1, Jam2, Kank1, Katnal2, Kcnb1, Kcne2, Kcnj14, Kcnv2, Kif1b, Kif21b, Kif22, Kif2a, Kif3b,
Kif9, Kifc3, Kirrel1, Klhdc8b, Klhl18, Klhl36, Kpna2, Krt18, Laptm4b, Lars2, Lbhd1, Lca5, Ldha, Lgalsl, Lhfpl3, Llgl2, Lrit1, Lrit2, Lrit3, Lrp2, Lrp4, Lrrc2, Lyar, Mak, Map1b,
Map4k3, Max, Mbnl2, Mc1r, Me2, Meak7, Memo1, Mgarp, Mier2, Mknk1, Mmd, Mns1, Mok, Mpp4, Mreg, Mrpl49, mt-Co2, Mtfr1, Mthfr, Mylk, Myo7a, Myrip, Nadk2, Ncapd2, Ndrg3,
Nectin1, Nedd4l, Nim1k, Nme5, Nol4l, Nrl, Nrm, Nrtn, Nsun4, Nxnl1, Nxnl2, Oat, Opn1mw, Opn1sw, Optn, Osbp2, Osbpl8, Osgep, Pacsin2, Padi2, Paqr4, Pcbp2, Pdc, Pde6a, Pde6b,
Pde6c, Pde6g, Pde6h, Pdzd2, Pdzph1, Peli3, Pfkfb2, Phlpp2, Phyhd1, Pias3, Pip4k2c, Pitpnm3, Pla2r1, Plagl2, Plcd3, Plch2, Plcxd2, Plekha7, Plekha8, Plekhf2, Plekhg3, Plekhh2, Plpp2, Plxna2, Pmel,
Pmm1, Pnpla3, Polg2, Ppara, Ppargc1b, Ppef2, Ppm1d, Ppm1n, Ppp1r42, Ppp2r2b, Ppp3cc, Prickle1, Prob1, Prom1, Proser2, Prph2, Prr14, Psd, Psd2, Ptpn21, Ptpru, Qars1, Rab30, Rab43, Rabgef1,
Rangap1, Rapgef5, Rbm20, Rcvrn, Rdh12, Rdh8, Reep6, Rgr, Rgs20, Rgs9bp, Rho, Rhot2, Rhpn1, Ric8b, Rnf207, Rom1, Rp1, Rp1l1, RP23-220F20, Rpgrip1, Rps3a3, Rps6ka2, Rps9, Rs1, Rtbdn,
Rtkn2, Rwdd4a, Rxra, Sag, Saxo2, Saxo6, Scamp5, Scarb1, Scube3, Sdc3, Sec14l2, Sec22a, Serinc4, Sgtb, Shroom2, Sik2, Sirpa, Skida1, Slc16a6, Slc17a7, Slc24a1, Slc25a25, Slc25a35, Slc29a2, Slc31a2,
Slc38a3, Slc4a5, Slc4a7, Slc6a6, Slc9a5, Slco4a1, Smug1, Snrk, Snta1, Sntb2, Sntg2, Snx10, Sp6, Spata1, Spg7, Srp54b, Ssbp4, Ssu72, St3gal1, St8sia1, Stard7, Stk17b, Stk39, Stom, Stx3,
Susd3, Suv39h2, Svil, Syne2, Synpo2, Synrg, Taok3, Tbc1d24, Tbc1d8, Tceanc2, Tdrd7, Thbs1, Thoc5, Tigar, Tjp2, Tlcd3b, Tlcd5, Tln2, Tma7, Tmem229b, Tmem230, Tmem26, Tmx1, Tnfaip3, Tnfsf12,
Tnfsf13, Tnfsfm13, Tnip2, Tob2, Top1mt, Trafd1, Trf, Trib1, Trim36, Ttc21a, Ttc39c, Ttll3, Ttr, Tub, Tube1, Tulp1, Txndc5, Tyrp1, Ubtd1, Ubxn11, Uckl1, Ufsp2, Uhmk1, Unc119, Unc13b,
Ush2a, Usp33, Usp6nl, Vps37a, Vtn, Wdr17, Wdr20, Wdr59, Wwtr1, Xiap, Ybx3, Zc2hc1c, Zdhhc5, Zdhhc6, Zfand6, Zfp36l2, Zfp654, Zfp960, Zfp97, Zfyve28, Zfp78, Zscan29
